Gene list: LJP005 MDAMB231 3H-NU-7441-10
Species: Homo sapiens
Database: Enrichr library LINCS L1000 Chem Pert
Set type: genes differentially expressed after treatment with a drug or compound
Resource: https://clue.io/

Up-regulated or higher (42):
SLC39A14, MGP, LTBP1, ASPN, COMP, PSD3, FRAT1, NEBL, TNC, SLC15A2, HOXA10, MB, IGFBP5, CDKN1A, THY1, PEG3, AKR1B10, GABBR2, NFKBIA, BTG2, RPS6KA5, VTCN1, COL10A1, TFPI, SULF1,
ACTA1, COQ8A, FGG, BLNK, CAV1, H2AC6, XYLT1, ZFP36, DDIT4, CSGALNACT1, COL11A1, TXNIP, SPARCL1, DUSP1, AKR1C1, TSPAN13, SPOCK1

Down-regulated or lower (55):
CTSC, HOXC6, PDZK1, PTX3, LTF, TMEM176B, AUTS2, MAT2A, CCND2, NCAM1, ACTN1, LGALS2, COL1A1, SNAI2, MRPS2, GATA3, BMP4, TUBB2B, SOX9, FZD2, ADRB2, FGFR3, FHL2, MSLN, NSG1,
CLC, CRABP1, BBOX1, CST3, SLC7A7, TUBB2A, THBS1, PHLDA2, MYC, ARHGEF2, ENC1, RRS1, SERPINA1, SF3B4, OLFM4, PHLDA1, ITGA6, PLAC8, PDZK1IP1, ETV5, ADM, IGFBP2, GBP1, FOSL1, ZYX,
PSRC1, DUSP5, PLAT, PLBD1, SMAGP
